Organism: Homo sapiens
Source: Enrichr library LINCS L1000 Chem Pert
Set type: genes differentially expressed after treatment with a drug or compound
Resource: https://clue.io/

Up-regulated or higher (124):
AAGAB, ACSF2, ACTG1, ACTL7A, ADAM17, ADAMTS7, ADCY9, ADH5, ALOX5AP, AQP1, ARHGAP12, ARHGAP28, ARHGEF18, ASCL1, ASRGL1, BAHCC1, BATF, BEX4, BMAL1, BTD, C2CD5, CA12, CBFA2T2, CCDC6, CD163,
CD300A, CEP68, CEP76, CFAP68, CHRDL1, CIZ1, CLCN7, CLCNKB, CLEC16A, CLPX, CLTA, CLU, CMAS, COIL, COPS7B, COPS8, COPZ1, CPD, CPSF4, CR2, CRTAP, CUL4B, CYBB, CYP2E1, CYP2W1,
DCAF6, DLGAP4, DNMT1, DSG2, EDA, EMX1, ENSA, EP400, EXT1, FASTKD5, FBXO21, FZD9, GCLC, GFAP, GNB5, GNG5, GPR12, GRWD1, HNRNPH2, HS2ST1, HUNK, HUS1, IFT74, IGHM, IGHMBP2,
IL5RA, IL6ST, IMPG1, INF2, IPO9, ITGB1BP1, JAG2, KCNJ5, KLHDC8A, KLHL9, LDAH, LILRB3, LIMK2, LIN7A, MIA2, MLEC, MPZL1, NAXD, NEU2, NOTCH1, NPAS2, NR3C1, NRSN2, NRTN, NUDT2,
NUDT21, PCBD1, PGM5, PHKA1, PKP3, POLD4, PPIC, PREPL, PRPF4, PSORS1C2, PWP1, RBKS, RELB, SFRP1, SLC25A13, SRCAP, TAF4, TBC1D1, TCEAL4, TM4SF1, TRIM13, USP15, VCL, WFDC8

Down-regulated or lower (60):
HNF4A CALM1 UTP25 FBN1 HADHB LRRC15 MAN2B1 EIF1AX SPEN GM2A ABLIM1 KCNK7 CLDN7 CYB5R4 TNFRSF4 GABRA4 DPF2 LPGAT1 ASMT CDC25B NQO2 ARL6IP4 GNA11 GABRA1 ZSCAN16
GFRA2 HSD17B12 DKC1 ACTC1 B3GALT4 ABHD6 HEMK1 ANK1 EHD1 BNIP3L HMG20B ZYX BDH2 ARHGAP35 BCR CD58 GOSR1 MIR9-1HG CNOT8 ATXN7L1 CDK1 CDK7 HSPA13 COL5A3 ETV6
DEPDC5 CHI3L1 COG7 RREB1 ZSCAN12 FBP2 ZZEF1 ACTL8 ATP8A1 GNL3LP1

Gene set: CPC006 U937 6H-cay10594-20.0
